Organism: Homo sapiens
Source: Harmonizome dataset DeepCoverMOA Drug Mechanisms of Action
Set type: drug perturbation
Association: gene-small molecule associations by differential expression of gene following small molecule perturbation
Measurement: protein expression by mass spectrometry

High expression (100):
- NEB (nebulin)
- AASDH (aminoadipate-semialdehyde dehydrogenase)
- TTLL4 (tubulin tyrosine ligase like 4)
- ZSWIM1 (zinc finger SWIM-type containing 1)
- PICK1 (protein interacting with PRKCA 1)
- FTL (ferritin light chain)
- HSCB (HscB mitochondrial iron-sulfur cluster cochaperone)
- TSPAN3 (tetraspanin 3)
- FGF2 (fibroblast growth factor 2)
- VAV1 (vav guanine nucleotide exchange factor 1)
- ERC2 (ELKS/RAB6-interacting/CAST family member 2)
- KSR1 (kinase suppressor of ras 1)
- TJP3 (tight junction protein 3)
- ILRUN (inflammation and lipid regulator with UBA-like and NBR1-like domains)
- LRP5 (LDL receptor related protein 5)
- HIVEP2 (HIVEP zinc finger 2)
- LMX1B (LIM homeobox transcription factor 1 beta)
- ATF3 (activating transcription factor 3)
- KDM4D (lysine demethylase 4D)
- PIP (prolactin induced protein)
- ONECUT3 (one cut homeobox 3)
- DOCK3 (dedicator of cytokinesis 3)
- FDFT1 (farnesyl-diphosphate farnesyltransferase 1)
- VASN (vasorin)
- ATXN7L3 (ataxin 7 like 3)
- USP33 (ubiquitin specific peptidase 33)
- HRH1 (histamine receptor H1)
- TUBAL3 (tubulin alpha like 3)
- CD63 (CD63 molecule)
- ZSCAN25 (zinc finger and SCAN domain containing 25)
- PCDH1 (protocadherin 1)
- JRK (Jrk helix-turn-helix protein)
- NDFIP1 (Nedd4 family interacting protein 1)
- MFSD8 (major facilitator superfamily domain containing 8)
- TXNDC11 (thioredoxin domain containing 11)
- PAIP2 (poly(A) binding protein interacting protein 2)
- TRIM62 (tripartite motif containing 62)
- CENPP (centromere protein P)
- S100A14 (S100 calcium binding protein A14)
- SCNN1A (sodium channel epithelial 1 subunit alpha)
- ESAM (endothelial cell adhesion molecule)
- NRM (nurim)
- KMT2B (lysine methyltransferase 2B)
- CHKB (choline kinase beta)
- SCD (stearoyl-CoA desaturase)
- TEN1 (TEN1 subunit of CST complex)
- CALM2 (calmodulin 2)
- ALDOC (aldolase, fructose-bisphosphate C)
- PRF1 (perforin 1)
- VSNL1 (visinin like 1)
- SCARB1 (scavenger receptor class B member 1)
- TTC38 (tetratricopeptide repeat domain 38)
- GAS2L1 (growth arrest specific 2 like 1)
- KLHL23 (kelch like family member 23)
- NDRG1 (N-myc downstream regulated 1)
- CNNM1 (cyclin and CBS domain divalent metal cation transport mediator 1)
- CYB5A (cytochrome b5 type A)
- POC1B (POC1 centriolar protein B)
- SLC3A2 (solute carrier family 3 member 2)
- TMEM59 (transmembrane protein 59)
- PARP3 (poly(ADP-ribose) polymerase family member 3)
- INHBA (inhibin subunit beta A)
- PFKFB4 (6-phosphofructo-2-kinase/fructose-2,6-biphosphatase 4)
- CROCC2 (ciliary rootlet coiled-coil, rootletin family member 2)
- CHCHD4 (coiled-coil-helix-coiled-coil-helix domain containing 4)
- TAPBP (TAP binding protein)
- ADGRG6 (adhesion G protein-coupled receptor G6)
- OPTN (optineurin)
- LRP10 (LDL receptor related protein 10)
- RUNDC1 (RUN domain containing 1)
- AZI2 (5-azacytidine induced 2)
- NIN (ninein)
- UBQLN2 (ubiquilin 2)
- TNFRSF6B (TNF receptor superfamily member 6b)
- CDKN1C (cyclin dependent kinase inhibitor 1C)
- AFF1 (ALF transcription elongation factor 1)
- BLOC1S6 (biogenesis of lysosomal organelles complex 1 subunit 6)
- CALU (calumenin)
- HPCAL4 (hippocalcin like 4)
- SDCBP (syndecan binding protein)
- PAQR7 (progestin and adipoQ receptor family member 7)
- TACSTD2 (tumor associated calcium signal transducer 2)
- PLAUR (plasminogen activator, urokinase receptor)
- NCOA4 (nuclear receptor coactivator 4)
- SMAP1 (small ArfGAP 1)
- NR1D2 (nuclear receptor subfamily 1 group D member 2)
- TULP3 (TUB like protein 3)
- TMUB2 (transmembrane and ubiquitin like domain containing 2)
- MEX3A (mex-3 RNA binding family member A)
- FPGT (fucose-1-phosphate guanylyltransferase)
- CDR2 (cerebellar degeneration related protein 2)
- MKS1 (MKS transition zone complex subunit 1)
- TANGO2 (transport and golgi organization 2 homolog)
- PRIMPOL (primase and DNA directed polymerase)
- INPP5E (inositol polyphosphate-5-phosphatase E)
- ZSCAN26 (zinc finger and SCAN domain containing 26)
- BMPR1A (bone morphogenetic protein receptor type 1A)
- AMMECR1 (AMMECR nuclear protein 1)
- ARL15 (ARF like GTPase 15)
- DNLZ (DNL-type zinc finger)

Low expression (100):
- NAAA (N-acylethanolamine acid amidase)
- PPT1 (palmitoyl-protein thioesterase 1)
- WDR5B (WD repeat domain 5B)
- TTBK2 (tau tubulin kinase 2)
- NAGPA (N-acetylglucosamine-1-phosphodiester alpha-N-acetylglucosaminidase)
- EWSR1 (EWS RNA binding protein 1)
- AGTPBP1 (ATP/GTP binding carboxypeptidase 1)
- PHLPP2 (PH domain and leucine rich repeat protein phosphatase 2)
- GVINP1 (GTPase, very large interferon inducible pseudogene 1)
- USP30 (ubiquitin specific peptidase 30)
- ASAH1 (N-acylsphingosine amidohydrolase 1)
- GALNT14 (polypeptide N-acetylgalactosaminyltransferase 14)
- TRPT1 (tRNA phosphotransferase 1)
- UGCG (UDP-glucose ceramide glucosyltransferase)
- TMEM208 (transmembrane protein 208)
- HMCN1 (hemicentin 1)
- ZFAND6 (zinc finger AN1-type containing 6)
- TC2N (tandem C2 domains, nuclear)
- LRP4 (LDL receptor related protein 4)
- UNC13C (unc-13 homolog C)
- ECHS1 (enoyl-CoA hydratase, short chain 1)
- ZNF341 (zinc finger protein 341)
- HSP90AA4P (heat shock protein 90 alpha family class A member 4, pseudogene)
- MLYCD (malonyl-CoA decarboxylase)
- FSIP2 (fibrous sheath interacting protein 2)
- CDX2 (caudal type homeobox 2)
- PPTC7 (protein phosphatase targeting COQ7)
- DRC4 (dynein regulatory complex subunit 4)
- TLCD4 (TLC domain containing 4)
- DNAJC6 (DnaJ heat shock protein family (Hsp40) member C6)
- MRPL33 (mitochondrial ribosomal protein L33)
- AP5Z1 (adaptor related protein complex 5 subunit zeta 1)
- SLC2A4RG (SLC2A4 regulator)
- ZNF57 (zinc finger protein 57)
- RNF13 (ring finger protein 13)
- CCDC158 (coiled-coil domain containing 158)
- DENND4B (DENN domain containing 4B)
- CCNQ (cyclin Q)
- GATAD1 (GATA zinc finger domain containing 1)
- SGCB (sarcoglycan beta)
- ARHGAP22 (Rho GTPase activating protein 22)
- TRMT2B (tRNA methyltransferase 2B)
- CC2D2A (coiled-coil and C2 domain containing 2A)
- ZBTB8A (zinc finger and BTB domain containing 8A)
- MRPL13 (mitochondrial ribosomal protein L13)
- GLT8D1 (glycosyltransferase 8 domain containing 1)
- DOCK11 (dedicator of cytokinesis 11)
- CEBPA (CCAAT enhancer binding protein alpha)
- CDC25A (cell division cycle 25A)
- CYTH3 (cytohesin 3)
- SLC9A1 (solute carrier family 9 member A1)
- SLC10A4 (solute carrier family 10 member 4)
- ZDHHC3 (zDHHC palmitoyltransferase 3)
- LYST (lysosomal trafficking regulator)
- F3 (coagulation factor III, tissue factor)
- SLC38A10 (solute carrier family 38 member 10)
- MTRF1L (mitochondrial translation release factor 1 like)
- CERK (ceramide kinase)
- VWA3B (von Willebrand factor A domain containing 3B)
- ENTPD2 (ectonucleoside triphosphate diphosphohydrolase 2)
- AUNIP (aurora kinase A and ninein interacting protein)
- MRPL30 (mitochondrial ribosomal protein L30)
- ICOSLG (inducible T cell costimulator ligand)
- COQ2 (coenzyme Q2, polyprenyltransferase)
- TNS1 (tensin 1)
- HSPA14 (heat shock protein family A (Hsp70) member 14)
- PLEKHG2 (pleckstrin homology and RhoGEF domain containing G2)
- RTN4R (reticulon 4 receptor)
- MRPL41 (mitochondrial ribosomal protein L41)
- CSNK1G2 (casein kinase 1 gamma 2)
- RAP1B (RAP1B, member of RAS oncogene family)
- TBC1D30 (TBC1 domain family member 30)
- ZNF524 (zinc finger protein 524)
- TTC17 (tetratricopeptide repeat domain 17)
- LETMD1 (LETM1 domain containing 1)
- NPRL2 (NPR2 like, GATOR1 complex subunit)
- GLUL (glutamate-ammonia ligase)
- B4GALT5 (beta-1,4-galactosyltransferase 5)
- OSER1 (oxidative stress responsive serine rich 1)
- MRPL3 (mitochondrial ribosomal protein L3)
- RNF6 (ring finger protein 6)
- TIGD5 (tigger transposable element derived 5)
- HBS1L (HBS1 like translational GTPase)
- MRPS14 (mitochondrial ribosomal protein S14)
- ZRANB1 (zinc finger RANBP2-type containing 1)
- CARD19 (caspase recruitment domain family member 19)
- CCN1 (cellular communication network factor 1)
- DKK1 (dickkopf Wnt signaling pathway inhibitor 1)
- MRPL51 (mitochondrial ribosomal protein L51)
- NUDT6 (nudix hydrolase 6)
- ASB1 (ankyrin repeat and SOCS box containing 1)
- FBXO45 (F-box protein 45)
- PRMT9 (protein arginine methyltransferase 9)
- HLA-C (major histocompatibility complex, class I, C)
- FUNDC1 (FUN14 domain containing 1)
- MRPL34 (mitochondrial ribosomal protein L34)
- NLRC3 (NLR family CARD domain containing 3)
- BAHCC1 (BAH domain and coiled-coil containing 1)
- ABAT (4-aminobutyrate aminotransferase)
- MRPL37 (mitochondrial ribosomal protein L37)

Set: Clozapine
A benzodiazepine that is 5H-dibenzo[b,e][1,4]diazepine substituted by a chloro group at position 8 and a 4-methylpiperazin-1-yl group at position 11. It is a second generation antipsychotic used in the treatment of psychiatric disorders like schizophrenia. (Chemical Entities of Biological Interest Ontology, CHEBI_3766)
Link: https://pubchem.ncbi.nlm.nih.gov/compound/135398737
